NCOA1
Homo sapiens, CM4AI KOLF21J CRISPRi Gene Perturbation Atlas, Harmonizome

Up-regulated genes (221):
HLA-DMB CLIP2 TUBGCP6 CST11 CDC5L AREG PRDM1 SAA1 LPAR5 IZUMO4 FCRLB CHCHD1 SFMBT1 GPR55 SERPINA11 TRPM5 TTLL3 TSLIG3B NXPH4 LMX1B CD93 B3GNT8 CRISP2 CDC25B TBC1D5
SRSF8 TBPL2 CXCR6 TRIM50 TUBB1 ADGRG1 HAO2 ATP5MF ARSF MOGAT3 UCN C1QL3 ADAM18 DNAAF3 MSMP TNFSF11 VXN KY ARHGAP20 SPACDR IFFO1 NHLRC1 FIGNL2 MYOCOS CRTC1
LYL1 PPP1R10 SCGB1A1 CD79A NACA2 ASB15 MS4A4A SLC28A3 PTPRN ADTRP USE1 PRR15 TMEM71 CD1C TAS2R60 OLFM4 SCN10A CFAP206 SULT2B1 GNRH1 OR9Q1 SLC2A2 LPA FAM3D WASF2
MYO19 ABHD17A EREG UPK3A MAS1 BOLL NHP2 PLXNB2 GJB5 PRR14 SEPTIN1 SCLY TEX12 MUSK IQCN DCST2 SDR9C7 AKR7A3 TUSC2 CARHSP1 WFDC6 WNT8B RGMA PKD2 DIABLO
ZC3H12D BTBD2 ZMAT3 C10orf90 ASCL2 POTEE P2RY6 PRR15L SOAT2 TSN FAM240A CEBPA SIX5 CYBB SLC40A1 CBX8 MAPK4 LDB2 ERLN GLYATL3 NANOS2 PLPP4 CLDN6 ZNF843 WFDC1
GNA11 SLC37A2 ATG16L1 PMAIP1 UCP3 ADAM29 UBFD1 CD96 PAGE4 SCRT1 PRSS37 AKNAD1 BRICD5 DNAAF8 GALNT5 PIK3R5 NFAM1 CD14 SPMIP3 DIRAS2 ATIC SLFN14 OR10A2 SULT6B1 KAT6A
P2RY8 SLC38A3 KRT86 FAM161B DSG1 NKX6-2 P3R3URF CCDC177 CPA3 IL7 ART4 GPALPP1 GATA3 MUC20 LRRC25 C22orf31 DNAI7 PITX3 YJU2 MRRF NVL INSRR FOXD4L1 PTK6 CACNA2D4
GPD1L DCN BSX IGF2 TPSD1 TF PKNOX2 CDCP2 LAMB3 ZMYM3 HAMP FAM153A CFAP99 KCNJ9 RNF112 IQCF1 STARD13 APOL6 TRIM77 COPS6 C6orf52 GPR35 AMIGO3 SPATA4 ZACN
KRTAP5-11 MRLN RGS4 BUB1B-PAK6 RNF167 SLC6A12 CLPSL1 GPR132 TSPAN19 PALMD CATIP SLC46A1 ZC3H14 C21orf58 CLDN14 ILDR2 EPPK1 FNTB SPMAP1 PDZK1 CXCR4
